Organism: Homo sapiens
Source: Harmonizome dataset GEO Signatures of Differentially Expressed Genes for Gene Perturbations
Set type: gene perturbation
Association: gene-gene associations by differential expression of gene A following perturbation of gene B
Measurement: gene expression by microarray

Increased expression (171):
ABCG2 AK5 ALDH1A3 ANKRD30B ARHGEF34P ARHGEF5 BMP5 CA2 CACNA2D1 CCL26 CDH1 CDS1 CHMP4C CHRDL1 CLCN5 CLIC5 COL4A5 CST6 CTAGE9 CXADR CXCL16 CYP24A1 DACT2 DAW1 DEPDC7
DHRS3 DIRAS3 DMKN DNER DOCK11 DPP4 DUSP2 EDN2 EEF1A2 EFNA1 ENOX1 ENPP4 ENTPD3 EPCAM ERMP1 EVA1C F11R FAM174B FAM184B FOXC1 GASK1B GBP2 GDPD5 GLIS3 GPR137C
GPR87 GRAMD1B GSTM1 GSTM2 GSTM4 HHIP HHIP-AS1 HKDC1 HMCN1 HSD3B1 HSPB8 HTR1D IFI27 INHBA ITGA2 JAG2 JCAD JUP KLHL24 KRT14 KRT34 LACC1 LAMC2 LINC01085 LINC01088
LIPG LOC154761 LONRF2 LOXL1 LOXL1-AS1 LPAR2 LPL LSR LUM LYPD1 LYPD6 LYPD6B MAL2 MAOA MARVELD2 MATN2 MLLT11 MMP1 MMP12 MMP3 MOXD1 MPZL2 MYO10 NPPB NUP210
OR7E14P OTUD1 OVOL2 PAPPA PLLP PON3 PPL PRND PRSS16 PRSS3 PSG1 PSG3 PSG4 PSG5 PSG6 PSG7 PSG9 PSTPIP2 PTGES PTPN3 RAB9B RASGRP1 RASSF2 RCAN2 RETREG1
RFESD RGS4 RGS5 RHOD RNF182 SAMSN1 SCG2 SGK1 SLC12A8 SLC27A2 SLC44A1 SLC47A1 SLC4A4 SLCO2A1 SLIT2 SMKR1 SPINT1 STAT4 TCN1 TEX2 TFEB TIMP4 TMC5 TMEM139 TMEM38A
TMEM40 TMEM45B TMEM51 TNFAIP3 TNFRSF11B TNIK TPD52L1 TRIM29 TSPAN13 UCA1 VGLL3 VLDLR VLDLR-AS1 WT1 ZDHHC9 ZG16B ZNF165 ZNF204P ZNF365 ZNF385B ZNF641

Decreased expression (68):
BACE2 TMEM71 NTN4 LOC286009 CARD8 FGF5 ANKRD29 COL8A1 CST2 SPANXC STEAP2 INHBB DUXAP9 GJA1 SHISA2 IGFBPL1 KLF13 HAS2 SLAIN1 ADSS1 KHDRBS3 SPANXB1 EVA1A CHST2 CDH11
IRX5 LAPTM5 SORCS2 NDRG1 FAT4 DEF6 IRX3 PRSS12 IFITM1 PRKAR2B KCTD12 F2RL1 PRICKLE1 PABPC4L MBOAT1 RGS2 ZNF804A GPC6 LPAR1 ESAM EDNRB LOC152225 DUXAP10 GAL IGDCC4
ARNT2 FOXA2 TRIM6 SATB1 FZD1 PCLO NNMT TRIB2 BLID CAMK1D LOX KRT81 CCDC69 STEAP1 PXDN CCDC3 CST4 ROBO1

Gene set: GATA3_Ectopic expression_GDS4080_622_human_Basal Breast Cancer Cells
Study: GDS4080
Link: http://www.ncbi.nlm.nih.gov/geo/query/acc.cgi?acc=GDS4080
